LJP005 SKBR3 24H-buparlisib-10
Homo sapiens, Enrichr library LINCS L1000 Chem Pert

Set type: genes differentially expressed after treatment with a drug or compound
Resource: https://clue.io/

Up-regulated or higher (94):
MEIS1, GPR37, CEBPA, CST1, IGF2BP3, PLEKHA5, CDKN1C, TGIF1, OPTN, TSC22D1, NT5E, ZNF277, EEF2, NDRG1, GAB2, FOXO3, SNHG32, TXNIP, KIZ, RGS10, SCGB2A1, POLR1D, CDK7, TNFSF4, CAPG,
LRP10, PNRC1, SLC38A2, EIF4B, TBL1X, IFITM1, CCNG2, RPL31, S100A12, CIRBP, HBP1, ANKRD36B, PTPN12, IRS2, RPL36, CAMK2N1, CITED2, CAV1, EIF2S3, GM2A, CRYBG1, RETREG1, IGBP1, WASHC4, CDKN1B,
MLPH, GRB7, N4BP2L1, MAFF, TSPAN5, RAB13, VPS51, CLEC11A, PLAU, TRIM22, SECISBP2L, NCK2, C6orf62, GALNT7, STXBP2, PRAME, CST3, IRS1, LETMD1, CCNG1, MYL6B, STAT6, JUP, GHR, HNMT,
KDM3A, KLHDC2, PITPNC1, PDLIM5, KRT18, PAK1, SKAP2, RAB17, ANKMY2, LGALS3, SAT1, DRAM1, DEPTOR, PLAAT4, GCC2, LGALS1, H2AC25, FOXO4, CDH1

Down-regulated or lower (76):
ABAT, AK1, AKR1B10, ALDH1A1, ALDH2, ASNS, ATP1B1, BLTP2, C1orf116, C1QBP, CCND3, CD320, CDC25A, CDC42, CORO1A, CXCL1, CXCL8, CYB5A, CYP4B1, DHCR24, EBP, EFEMP1, EFNB2, FBLN5, FRZB,
HNRNPAB, HSPA1A, HSPH1, ICMT, ID1, IGHD, IGKC, IGL, IL13RA2, JAG1, KRT6B, LAGE3, LAPTM5, LCP1, LIMCH1, LUM, MAPKAPK5, MFAP4, MGP, MLEC, MPZL1, MYCBP, NOLC1, PARP2, PCCB,
PHGDH, PLAC8, PMP22, PNP, POLR3K, POSTN, PPIC, PPIF, RPN1, S100A2, SDF2L1, SFN, SLC1A4, SLPI, SPINK1, SPINK5, SPP1, SRM, ST7, TMEM109, TMEM45A, TMX2, TPSAB1, TSPAN8, UPP1,
YARS1
